Organism: Homo sapiens
Source: Enrichr library LINCS L1000 Chem Pert
Set type: genes differentially expressed after treatment with a drug or compound
Resource: https://clue.io/

Up-regulated or higher (88):
- NEU2 (neuraminidase 2)
- SORBS1 (sorbin and SH3 domain containing 1)
- PRCP (prolylcarboxypeptidase)
- CEP68 (centrosomal protein 68)
- NPM1 (nucleophosmin 1)
- ABI2 (abl interactor 2)
- KCND3 (potassium voltage-gated channel subfamily D member 3)
- KBTBD11 (kelch repeat and BTB domain containing 11)
- NABP1 (nucleic acid binding protein 1)
- HIGD2A (HIG1 hypoxia inducible domain family member 2A)
- ARID1A (AT-rich interaction domain 1A)
- UBQLN2 (ubiquilin 2)
- CLU (clusterin)
- XK (X-linked Kx blood group antigen, Kell and VPS13A binding protein)
- NFIB (nuclear factor I B)
- OTUB1 (OTU deubiquitinase, ubiquitin aldehyde binding 1)
- CALCRL (calcitonin receptor like receptor)
- THRA (thyroid hormone receptor alpha)
- UBE2C (ubiquitin conjugating enzyme E2 C)
- FLAD1 (flavin adenine dinucleotide synthetase 1)
- DICER1 (dicer 1, ribonuclease III)
- COX7C (cytochrome c oxidase subunit 7C)
- AASS (aminoadipate-semialdehyde synthase)
- ZNF443 (zinc finger protein 443)
- NMT1 (N-myristoyltransferase 1)
- TEX10 (testis expressed 10)
- GAPDH (glyceraldehyde-3-phosphate dehydrogenase)
- ZNHIT6 (zinc finger HIT-type containing 6)
- OR1D2 (olfactory receptor family 1 subfamily D member 2)
- CA4 (carbonic anhydrase 4)
- ZNHIT2 (zinc finger HIT-type containing 2)
- ISL1 (ISL LIM homeobox 1)
- AKAP7 (A-kinase anchoring protein 7)
- SYNRG (synergin gamma)
- ENSA (endosulfine alpha)
- APMAP (adipocyte plasma membrane associated protein)
- ADAM23 (ADAM metallopeptidase domain 23)
- ZNF79 (zinc finger protein 79)
- FBXO24 (F-box protein 24)
- POGLUT2 (protein O-glucosyltransferase 2)
- CD93 (CD93 molecule)
- NRG1 (neuregulin 1)
- LOC100508797
- ZNHIT3 (zinc finger HIT-type containing 3)
- NOTCH1 (notch receptor 1)
- NPHS1 (NPHS1 adhesion molecule, nephrin)
- CFH (complement factor H)
- TMEM230 (transmembrane protein 230)
- AHCYL2 (adenosylhomocysteinase like 2)
- CD8B (CD8 subunit beta)
- LILRB3 (leukocyte immunoglobulin like receptor B3)
- HDAC6 (histone deacetylase 6)
- KERA (keratocan)
- ZNF783 (zinc finger protein 783)
- APOE (apolipoprotein E)
- NR0B2 (nuclear receptor subfamily 0 group B member 2)
- CCR9 (C-C motif chemokine receptor 9)
- CD4 (CD4 molecule)
- KIF3B (kinesin family member 3B)
- C1QA (complement C1q A chain)
- NOX4 (NADPH oxidase 4)
- FBXL12 (F-box and leucine rich repeat protein 12)
- ZNF787 (zinc finger protein 787)
- MIA2 (MIA SH3 domain ER export factor 2)
- FERMT2 (FERM domain containing kindlin 2)
- DCLK1 (doublecortin like kinase 1)
- WASHC3 (WASH complex subunit 3)
- LAP3 (leucine aminopeptidase 3)
- HTR5A (5-hydroxytryptamine receptor 5A)
- DHRS12 (dehydrogenase/reductase 12)
- GNAI3 (G protein subunit alpha i3)
- ABR (ABR activator of RhoGEF and GTPase)
- ALPK1 (alpha kinase 1)
- AKAP8L (A-kinase anchoring protein 8 like)
- C11orf71 (chromosome 11 open reading frame 71)
- ARPP19 (cAMP regulated phosphoprotein 19)
- PRPH (peripherin)
- RAB11FIP2 (RAB11 family interacting protein 2)
- PTMA (prothymosin alpha)
- CPA2 (carboxypeptidase A2)
- NR4A2 (nuclear receptor subfamily 4 group A member 2)
- TRAM2 (translocation associated membrane protein 2)
- HLA-DRA (major histocompatibility complex, class II, DR alpha)
- ITCH (itchy E3 ubiquitin protein ligase)
- NPHP4 (nephrocystin 4)
- CCDC59 (coiled-coil domain containing 59)
- CALU (calumenin)
- NR0B1 (nuclear receptor subfamily 0 group B member 1)

Down-regulated or lower (47):
AFF1, ABHD17A, FHL2, B9D2, ST8SIA2, TSPAN4, HFE, CENPM, AK2, EIF2AK1, CDKL5, PRR15L, IL13RA1, ZC2HC1C, DAXX, JPT2, MVB12B, HROB, FERMT2, AURKA, LPGAT1, PTPRK, NRAS, TFDP1, CASP1,
GGA1, ELAVL1, CLN5, FAM120A, HNRNPH2, CDK5RAP3, CLDN7, CASP3, DDIT4, EIF4A1, AKR1C1, HNRNPL, JMJD6, DMAC2L, RFX5, PCM1, LINC00574, AMIGO2, MTCL1, ERAP2, TANC2, ZWINT

Set: CPC014 PC3 6H-s1120-10.0
